Gene set: CPC004 VCAP 24H-paroxetine hydrochloride-10.0
Species: Homo sapiens
Database: Enrichr library LINCS L1000 Chem Pert
Set type: genes differentially expressed after treatment with a drug or compound
Resource: https://clue.io/

Up-regulated or higher (29):
ABCA6, ADH5, ATN1, C5, CFAP45, CHRDL1, CLPX, CREB1, CTBP2, CYLD, GNB5, GSAP, HIC2, HSPA1L, IFNGR1, ITGBL1, LGMN, LIMCH1, MSH6, MVB12B, NPR2, OCEL1, OGFRL1, PIP, PIP4K2A,
PPFIBP2, PPP1CA, STX1A, TCTA

Down-regulated or lower (23):
ADSS2, C2CD2, CD86, CNOT4, COPS8, DEGS1, DUSP3, EED, GFI1B, GRK3, HGF, KIFBP, LAGE3, NALF2, NR4A2, OXCT1, PSME2, PTMA, STAT5B, TGFBR2, TIMM17B, UBE3B, ZC2HC1C
